Gene list: SYK druginhibition human GSE43510 sample 2070
Species: Homo sapiens
Database: Enrichr library Gene Perturbations from GEO
Study: GSE43510
Set type: genes differentially expressed after knockdown, knockout, mutation or overexpression of the named gene
Resource: http://www.ncbi.nlm.nih.gov/geo/

Up-regulated or higher (368):
AACS, ABCA5, ABCB4, ACCS, ACKR3, ACOX1, ACSM3, ACSS1, ADA2, ADD3, ADM, ADPRM, AGO4, AHRR, AHSA2P, AKAP12, AKAP9, ALCAM, ALDH5A1, ALDH6A1, ALPK1, AMIGO2, ANKRA2, ANKRD36BP2, ANXA4,
AP2A2, AP3B1, APOD, APOL3, ARHGAP12, ARHGEF7, ARID5A, ARSG, ATG14, ATL1, ATM, ATOSA, ATP10D, ATP8A1, ATP8A2, AUTS2, BAZ2B, BBS2, BCR, BEST3, BICD2, BIRC2, BIRC3, BMPER, BMPR1B,
BRD8, BRWD1, BTBD8, BTG1, BTK, C3orf52, C5, CASD1, CBLB, CCDC112, CCDC122, CCDC146, CCNDBP1, CCNG2, CCNYL2, CCR7, CCRL2, CD38, CD69, CDC25B, CDC42BPB, CDHR3, CDK13, CEP126, CEP128,
CFAP44, CHST11, CHST15, CLHC1, CLK1, COL9A3, CPNE2, CPTP, CRBN, CREBRF, CRHBP, CRNDE, CRYBG3, CSNK1E, CSRP2, CTSO, CXCR4, CYS1, DAPL1, DAZL, DCAF12, DEPP1, DHTKD1, DLG2, DMD,
DOCK10, DORIP1, DPEP2, DPY19L2, DYNC2LI1, DZIP3, EFHC1, EIF1AY, ENOX1, ENPP3, ENTPD6, EPSTI1, ERMAP, EVA1B, FAM209A, FAM3B, FANK1, FBH1, FBP1, FBXO15, FBXW4, FCHO2, FCMR, FCRL1, FGD4,
FKBP1B, FNBP1, FOXP1, FRAT1, FRMD3, GAB1, GAB2, GAB3, GADD45A, GAL3ST4, GARRE1, GCC2, GIMAP1, GIMAP2, GIMAP4, GIMAP6, GIMAP7, GIPC2, GLCCI1, GNG11, GPLD1, GPR137C, GRAMD1C, GSAP, GUCD1,
H1-10, H2BC5, HBP1, HCK, HDHD2, HEATR5B, HERC4, HERPUD2, HOOK2, ID3, IDNK, IFT57, IGBP1, INPP5D, IRF2, ITGAM, JAK1, JMY, KANK2, KANSL1-AS1, KCNMB2, KDM5B, KIZ, KLF2, KLF8,
KLHDC2, KLHL2, KLHL21, KLHL24, LDLRAD4, LINC00163, LINC00324, LMBR1L, LRP11, LRRC37A3, LRRC75B, LRWD1, MAD1L1, MAML2, MAN1A1, MAP3K8, MBTPS1, MCTP2, MEIS2, METTL23, MINPP1, MIR22HG, MME, MORC3, MPP1,
MTFR1L, MTURN, MTX3, MXD1, MYB, MYOF, N4BP2L2, NBR1, NEAT1, NIPSNAP3B, NMRK1, NOL9, NPHP3, NSMCE1, NT5C2, NUAK2, NUDT13, OAS1, OGT, OPN3, OPTN, ORAI2, OSR2, OTUD1, PAN2,
PBXIP1, PCBD2, PCDH9, PCMTD1, PCMTD2, PCYOX1, PDCD4, PDE4B, PELI2, PHF8, PHYH, PIK3C3, PIK3CA, PIP5K1B, PJVK, PLA2G10, PLA2G15, PLAAT4, PLAG1, PNISR, PNRC1, PRKCB, PRKX, PSAP, PTPRE,
PTTG1IP, PXYLP1, PYHIN1, RAB37, RAG1, RAG2, RAMP1, RAPGEF2, RASD1, RASSF4, RASSF6, REXO2, RFX3, RGS1, RGS10, RHOBTB3, RIMKLB, RIPOR2, RNF13, RNF135, RNF186, ROR1, RPL28, RPS4Y1, RRAGB,
RRM2B, RSRP1, S100Z, SATB2, SAV1, SBF2, SCAPER, SCARB2, SCN11A, SELL, SENP7, SERINC1, SESN1, SIPA1L2, SKAP1, SKIL, SLC16A4, SLC16A6, SLC16A9, SLC22A15, SLC25A6, SLC26A4, SLC44A1, SLC66A3, SLC67A1,
SLC9A7, SMAD1, SMAD7, SNHG32, SOCS2, SOX12, SPIN4, SPTA1, SSBP2, ST3GAL5, STAG3, SURF1, SVBP, SWI5, SYK, TAGAP, TAPT1, TAS1R1, TBC1D32, TBCK, TCF4, TCFL5, TECPR1, TGFBR3, THSD7A,
TLE4, TMEM123, TNFRSF21, TOGARAM1, TP53INP1, TRIB2, TRIO, TSC22D3, TSPAN31, TTC17, TTC21A, TUBA1A, TULP4, USP53, VAMP4, VPREB1, VPS26B, WASF3, WBP2NL, WDR11, YIPF1, YPEL1, YPEL2, YPEL3, YPEL5,
ZBTB44, ZBTB48, ZC3H14, ZC3H6, ZMAT1, ZNF22-AS1, ZNF514, ZNF558, ZNF596, ZNF608, ZNF623, ZNF627, ZNF655, ZNF83, ZNF862, ZSCAN16, ZSCAN31, ZSWIM6

Down-regulated or lower (232):
ACAT2 ACOT7 ACTN1 ACY3 ADGRD1 AK4 ALDH1L2 ALDOA ARHGEF3 ATF5 ATP2A3 ATP5MC1 AUNIP BAG2 BANK1 BASP1 BNIP3 BOLA3 BTG3 C12orf75 CBR1 CBS CCDC69 CCDC86 CCNE1
CCNE2 CD180 CD22 CD72 CDC25A CDC45 CDC6 CEBPB CENPV CETP CHAC2 CHCHD10 CKAP4 CLECL1 COA7 COMTD1 COPRS COQ2 CORO1A COTL1 CREB5 CYP26A1 CYP39A1 DCTPP1 DDX6
DEPTOR DHCR24 DHCR7 DHRS9 DNAJC3 DSCC1 DTL DUSP2 DUSP6 E2F2 E2F8 EAF2 EBP EIF4EBP1 ERF EXO1 F13A1 FADS3 FAM111B FAM162A FBXO6 FCGR2B FCRLA FKBP4 FNIP2
GBE1 GBP1 GINS1 GMNN GPATCH4 GPI GPR18 GPT2 GRAMD4 GRPEL1 HK2 HMGCS1 HPDL HPGD HSPA4L HSPA5 HSPA9 HSPE1 HSPH1 ID2 IFI30 IFI44L IFIT1 IGFBP2 IGSF6
IKZF3 IMP4 INHBE INSIG1 ITGA4 ITGAL KCNN4 KHDC1 KLF10 KMO LAT2 LCK LCP1 LDLR LIMA1 LONP1 LRP8 LRR1 LRRC32 LSP1 LSR LY86 LYAR LYL1 LYSMD2
MAGOHB MANF MCM4 METRNL MIR210HG MLLT11 MRPL4 MS4A1 MS4A4A MSMO1 MTFR2 MTHFD1L MYBL2 N4BP3 NAPSB NCF4 NIBAN1 NIBAN3 NTF3 P2RY8 PA2G4 PAK1 PDCD2L PDIA3 PDSS1
PELI3 PFKFB3 PFKFB4 PGAM5 PGK1 PHACTR1 PHF19 PHGDH PIGW PITX1 PKIG PKM PNOC PNP POFUT4 POGLUT3 POLE2 PPARGC1B PRR7 PSAT1 PSME3 PTPRCAP PXK RAB33A RAP1GAP2
RASGRP1 RASSF2 RFC2 RGS19 RNF175 RRM2 SAMHD1 SAPCD2 SASH3 SCD SDF2L1 SEL1L3 SHCBP1 SIT1 SKP2 SLC1A4 SLC1A5 SLC2A6 SLC38A5 SLC3A2 SLC7A11 SLC7A5 SLCO4A1 SLFN11 SPC25
SPIB SPP1 STIP1 SUPT16H SYNGR1 TEAD4 TESC TFDP1 TFEB THUMPD1 THY1 TIMM10 TIMM21 TIMM50 TIPIN TLCD3A TLR10 TMEM100 TMEM106C TMEM109 TRIP13 TTC7A TUBA4A UBE2T VNN1
VPREB3 WDR76 WNT5A ZNF114 ZNF232 ZNF296 ZNF442
